ZnF1 Thymus Knockout GSE32190
Mus musculus, Enrichr library RNA-Seq Disease Gene and Drug Signatures from GEO

Study: GSE32190
Set type: genes differentially expressed between conditions of a GEO RNA-seq study
Resource: http://www.ncbi.nlm.nih.gov/geo/

Up-regulated or higher (497):
Ncapd2, Mr1, Gna13, Actn1, Hdgfl3, Pde5a, Dgka, Rpl10, Traf3ip3, Larp1, Spata6, Apobec3, Gm10076, Cd44, Smc4, Tjp3, Eif3f, Scml4, Anp32b, Rtf1, Prrc2b, Lta4h, Gm13167, Rpl6, Map4k4,
Ptpn14, Anapc5, Nsd1, Abl1, Nfkb1, Nin, Tbxa2r, Ttc7b, Elf1, Plec, Stxbp2, Ankrd13a, Tsc22d4, Cd24a, Rps24, Pabpc1, Fn1, Slc44a2, Rps27rt, Hp1bp3, Tcf7, Runx1, Rag2, Gdi2, Rpl35rt,
Sbf2, Adgrg1, Ablim1, Smap2, Tcf4, H13, Padi2, Akt1, Nfic, Cd8b1, Ehd3, Cdc42, Adgre5, Arhgap11a, Ppp2r1a, Rpl4, Tbc1d10c, Wscd1, Arrb1, Cep250, Dpp4, Bnip3l, Arl6ip1, Prkcq, Rpl28,
RP24-560O24, Ighm, Dgkd, GM20388, Capza1, Mtss1, Svil, Cd84, Nsd2, Cd79b, Emb, Hk1, Pip5k1c, Rps23, Ankrd6, Gmfg, Plekhg3, Fam168a, Ptpn7, Pimreg, Chd3, Plxdc1, Gramd1a, Nipbl, Rpl27-ps3,
Sav1, Rac1, Cacng4, Rpl23, Acap1, Afap1, Capn5, Rpl19, Ctsa, Sptbn1, Itgal, Arap2, Ccnb2, Huwe1, Macf1, Dido1, Pip4k2b, mt-Nd5, Ifngr1, Zcchc24, Tns3, Sf3b1, Gmip, Elmo1, Rps3a1,
Smarcc1, Cd27, Rpl7, Eif2ak3, Taok3, Fyn, Cnot6l, Prkch, Ptbp3, Hba-a2, Dtx3l, mt-Atp6, Cdk2, Gsn, Cyld, Med12, Rps6-ps4, Cyth4, Rinl, Stmn1, Slfn9, Psap, Myh10, Crispld2, Ptk2b,
Gm5641, Ap2b1, Kansl1l, mt-Co2, Mta1, Slk, Tbrg1, Gapvd1, Abr, Dock10, Hba-a1, Atp2a3, Ccdc93, Pygb, Rpl3, Nudcd3, Ctnna1, Lrrfip1, Hdgf, Eif3c, Nopchap1, Prrc2c, Ube2c, Pfkfb3, Plcb2,
Anxa2, Rps13, Zfp36l2, Vamp1, Med13l, Uaca, Mef2a, Sema4g, Tln1, GM10040, Usp24, Rpl7a, Ptpn6, Entpd5, Cmip, Anxa5, Cd52, Ucp2, Helz2, Myo6, Fam163b, Hbb-bs, Rps27, Sp110, Ubr2,
Rmnd5a, Ep300, Sp100, Myo10, Rps16, Eef1a1, Tbc1d2b, Nop53, Noct, Fxyd5, Ppp1r9b, Inpp5d, Eno1, Pik3cd, Pds5b, Fam234b, Actg1, Frmd4a, Rps3, Copa, Naca, Cd37, Elk3, Slc43a1, Rnaset2b,
Arhgef1, Ankrd44, Slc15a2, Clic1, Setx, Txn1, Nap1l4, Gabpb2, Wdr31, Coro1a, Pik3r5, Kmt2d, Ppp1r15b, Lcp1, Ergic1, Dock8, Pak2, Micall1, Tab2, Sptan1, Celf2, Cltc, Bptf, Slmap, Capzb,
Vars2, Mrpl24, Myl12b, Rpl32, Slc41a1, Mdm4, Ssrp1, Tmbim6, Acin1, Rftn1, Cdk6, Trbc1, Eaf1, Actr3, Btg1, GM9864, Akap13, Tpd52, Top2a, Vav1, Tnfrsf8, Sf3a1, Fam78a, Ap1b1, Tnk2,
Syt14, Sec16a, Cmtm7, Sidt2, Cep85, Grk2, Fam169b, Plekhg2, Hmg20a, Cd8a, Srsf1, Lcp2, Rap1gds1, Itgb1, Elf4, Degs1, Sgip1, Wdr26, Utp25, St6gal1, Ep400, Rps7-ps3, Trbc2, GM20721, Sft2d2,
Hjurp, Lrrc8b, Tmpo, Csnk2a1, Lars2, Il6st, Atad2, Jak1, Zbtb38, Itga4, Zfp704, Peli2, Dpy19l3, Rapgef3, Nabp1, Slc5a9, Ppp1ca, Map4k2, Slc35d1, Drosha, Rnf213, Rbm3, Adcy7, Srrm2, Prpf8,
Ppt1, Pag1, Birc6, Il2ra, Il16, Tial1, Col27a1, Desi1, Spn, Gm9794, Slc1a5, Lrp10, Abcc5, Sell, Mki67, St8sia1, Vps13c, Clint1, Phgdh, Als2, Syk, Slc38a6, Ifi203, Atl2, Esyt2,
Pten, Atp1b1, RP23-74O12, Tmem72, Cd47, Skap1, Rhoa, Frmd8, Itpr1, Ikzf1, Rab8b, Rgcc, Ly6e, Tspan13, Trim44, Lamc1, Rps4x, Hmgb1, Plekha2, Setd5, Tmcc1, Nlrc3, Gtf2h4, Purb, Rpl10a,
Satb1, Gm10288, Itm2c, Psmb8, Ndrg3, Srsf5, Scn4b, Abca2, Soat1, Baz2a, Ets1, Myo1c, Abcg1, Rps14, Rpl23a, H6pd, Fryl, Rgs10, Npc1, Srp72, Zmiz2, Trpm7, Sec24c, Dntt, Igsf23,
Ahctf1, Bcat2, Pxn, Lsp1, Slc29a1, Fam120a, Usp7, Vps37b, Sec24b, Dhcr24, Lyz2, Rpsa, Lrp5, Nktr, Trip12, Edem1, Asxl1, Arhgap9, Dlst, Chd8, Rad21, Pi4ka, Mlec, Ypel2, Stat3,
Apaf1, Wasf2, Srgn, Lyst, Nup210, Mfhas1, Igsf3, Mndal, Gm9385, Pcmtd1, Ints1, Plcg1, Hivep3, Rpl21, Rrm1, Cux1, Lck, Gpi1, Cntrl, Cblb, Dgkg, Als2cl, Anxa11, Parp14, Knstrn,
Add1, Pdxk, Syne3, Cytip, Coro7, Acaa2, Tacc1, Gm10163, Tmem245, Ppm1h, Sipa1l2, Stat6, Cdc25b, Rab3gap1, Ptp4a2, Trdc, Epb41l2, Dhcr7, Ctnnd1, Frmd6, Pvr, Dnmt1, Scp2, Pde4b, G3bp1,
Tmem131l, Erdr1x, Ttll4, Nucb1, Grk6, Utrn, Eif4b, Adipor2, Cnn2, Dusp11, Actn4, Cap1, Rpl38, Plxna1, Racgap1, Top2b, Ptprc, Cd3e, Helz, Dek, Il21r, Usp34

Down-regulated or lower (498):
Zfta, 4930523C07Rik, Abcg3, Abi3, Abtb2, AC149090, Actb, Adgrl1, Adnp, Aff1, Agfg2, Akap12, Akap9, Alyref, Ankrd17, Ano6, Ap2m1, Apbb1ip, Apoe, Aqp11, Arf6, Arhgap45, Arhgdib, Arid1b, Arid4a,
Arpp21, Arsi, Atf4, Atp11a, Atp5f1b, Atp5mg, Atp6v0c, Atxn2l, B2m, Bach1, Baiap3, Baz1b, Baz2b, Bcl11b, Bcl2l1, Bcl6, Bcl7a, Bclaf1, Bmf, Brd1, Brd2, Brpf1, Brpf3, Brwd3, Btg2,
Cacnb3, Calm1, Calm3, Camk1d, Camk4, Capn3, Caprin1, Cbfa2t3, Cbx4, Ccdc88a, Ccdc88b, Ccm2, Ccnd2, Ccnd3, Ccng2, Ccr9, Cct3, Cd164, Cd2, Cd4, Cd5, Cd6, Cd74, Cd96, Cdca7,
Cdk2ap1, Cdk4, Cdkn1b, Celsr1, Cerk, Cfap74, Cfl1, Chchd2, Chmp1b, Clk3, Cmah, Cnn3, Cnot2, Coro1b, Cox6a1, Cpne1, Cpt1a, Creb1, Crebbp, Ctbp1, Ctdsp2, Ctsd, Cxcr4, Cyfip2, Ddit4,
Ddx17, Ddx39b, Ddx3x, Ddx3y, Ddx5, Ddx54, Def6, Dgkz, Dlg4, Dnai4, Dnaja1, Dnajb4, Dnajc6, Dock2, Dusp10, Dyrk1a, Dzip1, Edaradd, Edc3, Edf1, Eef1b2, Eef2, Egln1, Eif1, Eif4a1,
Eif4g2, Emid1, Endou, Epb41, Epc1, Ephb6, Epsti1, Erh, Esrp2, Etnk1, Ets2, Evl, Ewsr1, Ezr, F13a1, Faah, Fam107b, Fam168b, Fam193a, Fam193b, Fau, Fbxl14, Fkbp4, Fkbp8, Flii,
Fnbp1, Fth1, Ftl1, Fubp1, Fus, Fyb1, Gabbr1, Gapdh, Gbp4, Gbp6, Gbp8, Gimap6, Gimap8, Glcci1, Glul, Csnk2a1-ps3, Gm10052, Gm10132, Gm10359, Atp6-ps, Gm12346, Gm12435, Gm12671, Gm12715, Gm15427,
Gm16042, Gm21596, Erdr1x, Gm28437, Gm28438, Gm29216, Gm45062, Gm4617, Ahcyl, Gm5148, Gm7336, Gm9821, Gnb2, Gpr162, Gramd1b, Gse1, Gsk3a, Gtf2i, Gtf2ird1, H1f0, H2-D1, H2-K1, H2-Q4, H2-Q7, H2-T23,
H3f3a, H3f3b, Hif1a, Hipk3, Hmga1, Hmgb2, Hmgcs2, Hmgn2, Hnrnpa0, Hnrnpa2b1, Hnrnpa3, Hnrnpab, Hnrnpc, Hnrnpdl, Hnrnph1, Hnrnpk, Hnrnpl, Hnrnpll, Hnrnpm, Hnrnpu, Hnrnpul1, Hpcal1, Hs6st1, Hsp90aa1, Hsp90ab1,
Hspa8, Hspd1, Hspg2, Hsph1, Idh2, Igf1r, Igfbp4, Igkc, Ikzf3, Il4ra, Il6ra, Impdh1, Itgb2, Itgb7, Itk, Itm2a, Itm2b, Ivns1abp, Jund, Jup, Kansl1, Kcnab2, Kcnn4, Kdm3b, Kdm5b,
Kdm6b, Khsrp, Kidins220, Kif21b, Klf3, Kmt2a, Kmt2b, Lat, Ldb1, Ldha, Lef1, Lgals9, Lig4, Lrch4, Lsm14b, Ly6d, Lztfl1, Mad1l1, Man1a, Map1lc3b, Marcks, Marcksl1, Mark2, Maz, Mbd6,
Mcl1, Mcm5, Me3, Meis3, Mex3a, Mex3b, Midn, Mier1, Mif, Mlf2, Mllt6, Morf4l1, Mprip, Ms4a4b, Ms4a6b, mt-Co3, mt-Cytb, mt-Nd4, mt-Nd4l, Myb, N4bp2, Nav2, Ncoa1, Ncor2, Nedd9,
Nfkbia, Nfya, Nhsl1, Nono, Notch1, Npc2, Nphs2, Npm1, Nrip1, Nrros, Nsmaf, Nwd1, Nyap1, Ostm1, P2rx1, P2ry10, Paip2, Pbx2, Pcbp1, Pcna, Pcnx1, Pdcd4, Pde4d, Phip, Pitpnm2,
Pkm, Plagl2, Pld3, Plekha5, Pnn, Ppia, Ppp1r14b, Ppp2r5a, Pptc7, Prep, Prex1, Prr12, Prrc2a, Prrt1, Psip1, Ptbp1, Ptma, Ptms, Ptov1, Ptprf, Rab11fip1, Rab6b, Rag1, Rai1, Ralb,
Raly, Rara, Rasgrp1, Rasgrp4, Rc3h1, Rcbtb2, Rgs14, Rgs2, Ripor1, Rnf145, Rnf187, Rnf216, Rorc, Rpl10a-ps1, Rpl12, Rpl13, Rpl17, Rpl18a, Rpl26, Rpl27, Rpl27a, Rpl35, Rpl36a, Rpl39, Rpl41,
Rplp1, Rplp2, Rps12, Rps15, Rps15a, Rps18, Rps2, Rps23-ps1, Rps26, Rps29, Rps3a2, Rps6, Rps7, Rps8, Rps9, Rptor, Rtn3, Rtn4rl1, Safb, Samhd1, Saraf, Sbk1, Scand1, Scd2, Selplg,
Sema7a, Serbp1, Serf2, Set, Sf1, Sh3kbp1, Sla, Sla2, Slamf1, Slamf6, Slc16a1, Slc35b4, Slc38a1, Slc38a2, Slc43a2, Slc6a19, Slc7a11, Smad3, Smarcd2, Smarce1, Snrnp70, Snrpg, Son, Sox4, Spata13,
Spen, Spint2, Spo11, Sqstm1, Srsf2, Ssbp2, Stat5b, Stip1, Syncrip, Syt13, Sytl3, Taok1, Tbc1d1, Tcf12, Tcf3, Trgc4, Tdrp, Tecpr1, Tespa1, Tet3, Thy1, Tle5, Tlk1, Tmem151b, Tmsb10,
Tmsb4x, Tnrc6b, Tob2, Top1, Tox, Tpt1, Trac, Traf4, Trat1, Trib2, Trim24, Trp53inp1, Trpc4ap, Tsc22d3, Tuba1a, Tuba1b, Tubb5, Tubb2a, Tubb2b, Tulp4, Txnip, U2af2, Uba52, Ubald2, Ubb,
Ube2h, Ube2s, Ubn1, Ubtf, Uck2, Uimc1, Upf1, Ybx1, Ywhae, Ywhah, Ywhaz, Zbtb7a, Zeb1, Zfp207, Zfp629, Zfp664, Zfp827, Zfr, Zmiz1, Zmym2, Zfp292, Znrf3, Zscan26
